Organism: Homo sapiens
Source: Enrichr library RNAseq Automatic GEO Signatures Human
Set type: genes differentially expressed between conditions of a GEO RNA-seq study

Up-regulated or higher (250):
ABCA1, ABHD4, ACKR2, AL365273.1, ANG, ANO7, AOAH, APOL3, ARHGDIA, ARL17A, ARRB2, ARSB, ATN1, BCL3, BET1L, BMF, BRPF3, C1QB, C1QC, C1QTNF1, C1RL, CALHM2, CASC3, CCL14, CCR1,
CD1E, CD33, CD68, CDH5, CFAP61, CFHR1, CFP, CHST11, CILP, CIZ1, CLIP3, COL8A1, CPT1A, CREBL2, CRTAP, CRTC2, CSF1, CTC-575D19.1, CTDSP2, CYBRD1, CYP4F11, DAB2IP, DDTL, DHX40P1, DMRTA1,
DNLZ, DOC2B, DTX2, DUSP22, EGFL7, EVI2B, F13A1, F2R, F8A3, FBRS, FBRSL1, FBXL7, FBXO17, FCER1G, FCGR2A, FCGR2B, FCGR2C, FGD2, FGFBP2, FHL3, FLI1, FOXQ1, FPR3, FSTL3, GALC,
GALNS, GCNT1, GIMAP1, GIMAP4, GIMAP6, GIMAP7, GIT1, GLRX, GPR146, GPSM3, GSK3A, GSTM3, GSTT2B, HOXB6, HSPA7, HTRA3, ICAM1, IGHA1, IGHA2, IGHG1, IGHG2, IGKC, IGKV1-5, IGKV3-20, IGKV4-1,
IGLC1, IGLC3, IGLL5, INAFM1, JCHAIN, KCNIP3, KCTD21, KDR, LARGE1, LCE1D, LCE1E, LEPROT, LHX6, LILRB4, LPXN, LYL1, MAVS, MEF2D, MFGE8, MFNG, MMGT1, MMP24OS, MPEG1, MT-ATP6, MT-ND1,
MT-ND6, MTATP6P1, MTCO1P12, MTCO3P22, MTND4P12, MTRNR2L1, MTRNR2L10, MTRNR2L11, MTRNR2L12, MTRNR2L13, MTRNR2L3, MTRNR2L4, MTRNR2L6, MTRNR2L7, MTRNR2L8, MXD4, MXRA7, MYCT1, MYO7A, NCF2, NCKAP1L, NCOA5, NELL1, NKD1, NLGN4X,
NPDC1, NPIPA7, NTN1, NUMBL, NUPR1, NUTM2E, OR7E7P, PCOLCE2, PDE2A, PDK2, PECAM1, PGA3, PKD2, PKN1, PLEKHM1, PMP22, POLR3GL, PPP1R12C, PRELP, PRG4, PRMT2IP, PRR13, PTPRO, PXDN, PXN,
QNG1, RAB11FIP5, RAB3IL1, RAB5C, RAB7A, RASA3, REXO4, RIN3, RIPOR1, RNASE6, ROBO4, RP11-1113L8.6, RP11-159J3.1, RP11-958N24.1, RPS26, SASH3, SCRN1, SDHAP1, SEMA6C, SERPINA5, SERPING1, SETD1B, SHC2, SLAMF6, SLC12A6,
SLC36A1, SLC38A7, SLC43A1, SLC6A4, SLC7A6OS, SLC7A7, SLCO2B1, SMIM14, SNED1, SORBS3, SORD2P, SP2, SPAAR, SPI1, SPINK7, SPTLC2, SULT1A4, SURF6, TBC1D3D, TCAP, TFE3, TGFB1, TGFBR2, TIPE2, TLNRD1,
TLR4, TMEM255B, TMEM39A, TMOD2, TNFRSF21, TNFSF12, TPM4, TPSB2, TRPM2, TXNL4B, TYROBP, UGDH, VIT, VNN1, VWFP1, WAS, WDR81, YPEL3, ZACN, ZBTB47, ZC3H3, ZFP92, ZMIZ1, ZNF358, ZNF648

Down-regulated or lower (250):
ABCA11P ABCB4 AC006509.7 AC011330.5 ACAD11 ACAT2 ADAMTS14 ADTRP AEBP2 AGL ANKRD30BL ANXA1 AP000350.6 ARHGAP40 ATAD5 ATP13A5 ATP5F1C ATP5ME ATP5MK BMPR1B BRIP1 C1orf74 C1QTNF9B CA1 CAAP1
CARD16 CARD18 CATSPER2 CC2D2B CCDC112 CCDC88A CCT6A2P CD58 CDCA4 CDH12 CDNF CDR1 CENPQ CENPU CEP290 CKMT1A CKMT1B CLSPN CNTN1 CNTN2 CNTNAP3 COX5A COX6C COX7B COXFA4
CRY1 CTAGE4 CTNNAL1 DGAT2 DHCR7 DIAPH3 DLAT DNAH6 DNAI3 DNAJC28 DOCK3 DOP1B DPP6 DSCC1 DZIP1L E2F1 EBP EFCAB13 EIF4A2 ENC1 ENOX1 EPM2A ETAA1 F8A1 FAM184A
FAM76A FANCC FBXL17 FBXW10B FGF23 FKBP3 FMO1 GCFC2 GJB6 GOLGA4 GPR155 GS1-115G20.2 GTF2IP4 GTF3A GUF1 HEPACAM HLA-V HLTF HMGCS1 HMGN2 HNRNPL HOMER1 HS6ST2 HSD17B12 HSPE1
IDI1 IGSF11 JAKMIP3 KCNA2 KCNH8 KCNJ1 KIF20B KRT40 KRT77 L3HYPDH LARP7 LEKR1 LGALS7 LGR6 LL22NC03-80A10.6 LMO4 LRGUK LRRC37A3 LRRCC1 LSM5 LVRN LY6K MAP10 MAP1LC3B2 MCM9
MCOLN3 ME1 METTL15 MLH1 MOK MRPL19 MRPL52 MSH2 MSH3 MTHFD1 MYH3 NARS2 NAV3 NBPF11 NDUFB1 NEXMIF NIPSNAP3A NMB NOMO3 NOS1AP NRXN3 NSDHL NUTM2A PADI1 PADI3
PCDHB14 PCDHGB5 PCNP PEBP1 PEG3 PER2 PGRMC1 PHYHIPL PI15 PIBF1 PLA2R1 PLGLB1 PMP2 PMVK POLR1A POLR3G PON3 PPIG PPP1R12A PRPF19 PRPSAP2 PSG2 PTCH2 PTS PYROXD1
RASSF10 RBIS RBM44 RBP1 RDH11 REV1 RMI1 RP11-1070B7.1 RP11-1070B7.3 RP11-367O10.1 RP11-488L18.4 RP11-619A10.1 RPL17-C18orf32 RPL21 RPL23AP7 RPL26 RPL39 RPL9 RPS24 RPS3A RTN4 S100A3 SACK1A SAMD9L SCIN
SCN2A SLC25A4 SMIM30 SNRPA1 SORD SOX11 SPATA18 SRD5A3 SREK1 SSR4P1 SSX2IP STRC SUZ12 TAF1B TATDN2 TBC1D3L TBC1D7 TCP1 TDRD1 TMC5 TMEM144 TMEM263 TPTE2P5 TRIM45 TRMT61B
TSGA10 TSLIG3B TTC3P1 TUBGCP5 TUSC3 TXNDC17 UQCRQ USP1 WWC1 XPO1 YES1P1 YY2 ZGRF1 ZNF117 ZNF254 ZNF256 ZNF266 ZNF43 ZNF485 ZNF721 ZNF727 ZNF8-ERVK3-1 ZNF876P ZNF91 ZNG1E

Set: Glucocorticoid Induced Signature Skin GSE120783 1
Study: GSE120783
